# HNRNPM

Organism: Homo sapiens
Source: CM4AI KOLF21J CRISPRi Gene Perturbation Atlas, Harmonizome

Up-regulated genes (451):
CHRNB3, CD6, POLR3C, CEND1, PTTG2, SELENOO, TXLNB, ZNF544, PPP2R2A, ATOH7, CLINT1, RPS7, TAF4, PLA2G2A, ZNF853, DNAH14, IRF7, PDE7B, ATG7, PDCD1, FPR3, KLF15, TEAD1, GNPAT, TPSD1,
ZNF235, GRIA2, KANK1, ASXL1, REXO1, YEATS2, DDX4, SUSD2, CTNNB1, FCER1G, EBLN1, CCDC146, SFMBT2, UTS2B, CRX, BCO2, ZNF565, SNRK, ADH1A, SMIM8, GALR1, ANKRD61, RAD23B, MACROD2, CAMK2B,
OR2A25, CNOT11, SLC2A3, MARCHF10, HMX3, ANKRD33, SLC23A3, PRKRIP1, CCNF, D2HGDH, EDA, RLF, CIITA, SOCS4, UVRAG, KMT5C, FAM229A, LRRC20, PAX6, DPPA4, QDPR, WDR26, FBLN7, FAM209A, TRPC7,
KCNH1, TAS2R3, GPR50, ERVW-1, SETD5, MTA3, SAT2, MYL10, SRMS, DSEL, DPEP3, MAP2K4, HTR3A, SPHKAP, VAX2, TRAPPC3, PRSS33, ABRA, TBC1D15, DBH, TBX1, ARL6IP6, LOC124900192, ZACN, TRIM77,
MALT1, PSORS1C1, ZFAND3, KRABD4, AQP7, AKAP8L, SYTL4, S100A14, EPRS1, OTOF, SLC35D4, UPB1, TMEM217, MMP28, OGFR, PPP1R14C, MED1, MORC3, PXDNL, TMEM151A, CSNK2A3, BMP2, RALGAPA1, ERI1, EDC4,
SNTG1, COL19A1, PVALEF, NTN1, DNAJB9, DNAAF10, MRM1, OR2A1, SGMS2, TMEM74, DNAAF6, NEUROD2, PCSK5, CDC42EP3, PRDM12, SULT1A4, HLF, ENKUR, COMP, GCKR, VLDLR, SPATA31A6, CACHD1, RAB3D, OR52A5,
SGPP2, CCR3, NBEAL2, MED14, XCL2, GUCY2C, OR2AG2, LRRD1, CASK, TRMT61A, LAMB2, RNF26, ZNF132, ZFP57, ZNF726, VASH2, PELI1, NBEA, CAPRIN2, CCNO, PNMA2, SYN3, WTAP, EPHX4, CPSF4L,
GSTT2B, ACOT1, NOTUM, ITIH2, LARP4B, USP3, VAV1, LRRC36, OR2AT4, CA1, CPO, TBC1D32, IL3RA, CALM2, SMAD5, CNTF, TNNT1, ENTPD8, ZNF529, CFAP99, PTHLH, SYCP1, C1QTNF1, BRWD1, DCAF13,
C11orf96, TCP11, CST11, UBE2W, TMEM11, DTD2, SMYD2, DEGS2, FBXO39, RIMBP2, SULT6B1, PBRM1, REXO2, DDX20, NPPA, TWIST1, RPL11, KLK15, NR2C1, SLC35F5, ASB15, ABCG2, ARG1, STK40, FRMPD4,
EHBP1L1, PRKN, TMPRSS11E, ETFDH, ANKS1B, COL17A1, CCDC69, C12orf76, ZNF724, APOBEC3A, NAP1L1, TMEM232, TEKT5, TMPRSS11A, RRAGC, FPR1, RBM46, GGT7, TUBA4B, TP53AIP1, IL31RA, PAPOLB, OR13C3, SFTPD, KLK5,
CEP112, MUC20, MYLK3, EHF, TMPRSS9, C1orf202, RIPOR3, CNIH3, CCR6, LOC124906010, GLOD5, STRIP1, USP45, METAP1D, RNF17, MC1R, CARD18, POLR2H, SH2D6, SPDEF, SPTY2D1, POPDC2, NLRP10, BAHCC1, GARRE1,
TLR3, NPIPB9, OLAH, MT1X, CEACAM1, TTBK1, RPRD1B, MSX1, TNFRSF21, SLC35F3, PHF20, CLDN34, KIAA1614, PDZRN3, HMGCLL1, AGAP5, EXOSC5, POU3F2, FAM161A, MR1, EDAR, MAD1L1, SECTM1, EXOSC3, LANCL3,
PTCHD4, HP1BP3, F2RL3, NUTM1, USE1, CFAP61, PLPP4, ZNF738, MACROH2A1, KCNB2, CACNG1, GJA5, LCN15, ELOVL3, ALDH8A1, CCDC121, WDR20, WDR43, TRIM71, SEMA6C, SEC14L3, RPF2, SERPINE1, DRC7, MUSK,
JARID2, ANKFY1, LRIF1, KASH5, SHISA3, CNTN3, CARD19, ZEB2, TCP10L, CFAP184, CCR9, SMIM32, DDN, LACTBL1, RALYL, FBXW11, ELF4, FOXD1, MYF6, ARHGEF25, UST, TMEM14B, ASS1, ILKAP, WDR45B,
BTBD9, KCNJ4, SLC24A5, CFP, ACOT12, GPX2, TNKS, THRSP, FBXL8, BMP8B, MMS22L, EGFLAM, LHFPL6, VSTM2B, C8orf74, KCNIP1, STK10, MLN, TMEM154, DNER, AEBP2, KCTD4, SH2D1A, BRAF, IP6K3,
C1GALT1C1, FRMPD1, ANKIB1, MCEE, RHCG, LY6K, MRPL33, HBZ, IFNGR2, THRA, FGF7, MANSC4, KRT222, AWAT2, NUPR1, NKPD1, NEK1, FAM180A, ARX, TTC13, TERB1, MS4A12, KCNV2, AKR7L, PROB1,
SFTPA2, MYH11, CTSS, NFAM1, TMEM100, PARP3, IRX4, TMIGD3, GALNT5, NRG4, GTF2A2, EIF1AX, CCNA1, SYT15, MXD1, CDON, GUSB, MAP3K19, FAM186A, FGF2, STK31, EVPLL, CHMP1A, STING1, SERPINB9,
GPX7, SERPINA5, MOK, PARVG, KCNA3, PCDH18, MARCHF5, CNTFR, TCF7L2, TMEM65, CDK15, CSGALNACT1, DENND5A, EYS, FOXRED2, GPC4, GSTM3, BHLHA15, UBR5, NPIPB13, ACTL8, NACAD, MNAT1, LEMD1, OVCH1,
IL18R1
